Organism: Homo sapiens
Source: Harmonizome dataset LINCS L1000 CMAP Chemical Perturbation Consensus Signatures
Set type: small molecule perturbation
Association: gene-small molecule associations by differential expression of gene following small molecule perturbation
Measurement: gene expression by L1000 assay

Increased expression (380):
FMOD, TAS2R1, COL17A1, PLCXD1, H2BC12, ZNF510, BEGAIN, MS4A2, CADPS, ITM2A, KCNA1, ADAMTS7, PDE1B, RGS20, ADAM23, CTAGE1, PPBPP2, TUBB6, ZNF835, IFNA16, TREML2, FH, CELF3, OR11A1, PPP1R11,
TLK2, GJA4, FLRT1, MCL1, SEMA6D, EXOC6B, MC5R, LAMC2, TNN, GPM6A, RPL30, RAVER2, CCNJL, FCGR1A, ST18, TNFRSF13B, ADCY10, CCKAR, HSP90AB1, BAIAP2L2, SPTLC1, SAA3P, EFCAB14, TBX4, WNT2B,
GCK, BEAN1, OR1E1, ELMO2, TIMM17B, SPATA2, MEF2D, PDZD7, CYP11B2, RHOA, IMPG1, OR2F2, H2BC13, CBFA2T3, PGR, OGDH, MNMIP1, ITGA9, RPLP0, MARK3, FGF9, PQBP1, GAN, DCX, IFNW1,
MFAP4, LALBA, ZSCAN9, TSHB, CRB1, MAML3, TAS2R16, TPSAB1, ZNF432, GABPB1, SLC26A3, EFNB1, GCM1, OR7E24, NOX3, SSTR2, SOX17, DIO3, ZNF157, ERP44, NRBP1, MANF, MIR9-1HG, PVT1, SMARCA2,
DSCR4, GDAP1L1, TTC9, LCOR, MMP28, MATN2, CALCB, PPARD, ZNF609, INKA2, DRD5, SEMA4D, TPH1, GS1-600G8.3, FKBP6, FAM30A, TAF1A, RGS17, HAND2, TOP1, MCF2L2, PIP5K1B, DLX5, HGFAC, BMP5,
SLC2A4, AVL9, IARS1, RPS27, CCND3, VPS35, ZG16, BYSL, EPHB1, SMCHD1, PRKCB, NMBR, ZNF135, HLA-G, DHRS9, SCGB1D1, PTHLH, CPA3, GJC2, COL14A1, MPPED2, DGKI, TRPC6, CDC45, GPR153,
ZNF695, ST3GAL4, FUT9, BSN, INSL5, TMEFF1, ANKRD34C, SH3GL2, TCTN1, PI4K2A, BEND5, XIAP, MSL3, OGN, MTMR7, ARID5B, GPX5, ARHGEF18, SCN2B, TAS2R13, EPS15L1, CDH4, HSD17B2, AMPD1, TIAM2,
BPESC1, NFASC, HNRNPU, SPO11, FCRL2, PCDHGB4, RAD21L1, GPRC5D, AGTR2, SEL1L, IL2, CEBPB, GNRHR, CSNK1G1, MYBPH, ACAD8, ARPC3, PTK2B, KLHL18, MROH9, DLX2, TXNIP, SRSF5, ANGPTL4, BLCAP,
ZNF222, SIGLEC6, BAK1, KCNJ4, XCR1, ZNF391, GFM1, MYO7B, RGS7, REN, ZNF701, TAC1, GREB1, SSR4, TCEAL2, SLCO5A1, MRTFA, PCDHA6, IFNA10, FKBP2, ZNF770, YWHAZ, KIF24, PDIA6, MAGEB3,
ZNF274, URGCP, ALAS1, CRYGB, MSTN, TPPP, RPS13, CASK, MYO16, CHRDL1, SLC6A14, ICAM5, KIAA1549L, CCDC71, IFNA5, SPAG4, ZNF814, BAMBI, TUBGCP4, KRTAP2-4, RAB33A, IL4R, SMPD3, MTHFSD, B3GALT5,
PAQR5, EIF1B, NCOA6, ELAVL3, RAB40A, USP53, LINC00474, CNR1, HIC2, NOVA1, POLD2, CHD2, RAB22A, SRPRA, OR6A2, SOX2, HDAC4, FBLN2, DYNC1H1, HLX, GNRH1, PRKDC, OR3A3, APLP2, DMP1,
ACO2, LSAMP, SNRK, EXOC2, ZNF529, SPINT3, ELAVL2, TMEM59L, GRK1, IKZF3, METTL25B, OR10H2, CAMK1G, C6orf47, HLA-B, OR1A2, ADTRP, SEMA3C, ARL14, TPMT, PNMA1, NYX, VCP, RALYL, ELP1,
TCN1, PLTP, TMPRSS11E, CLSTN2, LHFPL2, OR7A10, RPS14, EIF4A3, JUN, MAP2K7, ARID3A, SLC36A1, CD40LG, CEACAM3, MYO3A, HPGD, SI, GIPR, AIPL1, ZNF711, CA2, TRIM36, NHLH2, CCDC177, PAX4,
COLGALT2, CLDN6, IL17RA, LPAR4, ADAMTS6, FLNA, APLNR, PPP1R12B, ITPKA, CCR4, HSD17B14, ZNF250, SCN1A, PSAP, PROZ, KDM7A, GPM6B, RPS4X, HMX1, TSPAN3, OTOR, CPQ, B3GALT1, IGSF9B, CCT5,
SETBP1, TMEM164, ENTPD3, OR7A17, SLC25A5, SYCE1L, USP2, OPN3, MYH11, AQP1, MAP3K9, SHB, NSUN7, PRDM4, SLC18A2, CADM3-AS1, PLXNA2, GDF10, RPS3A, ZNF165, SIX6, USB1, CASS4, NGF, NOL4,
ZNF236, LTK, SOX3, FGR, LAX1

Decreased expression (256):
DDIT3, PDHX, PECR, FIBP, FAM174B, TBC1D8, KRR1, CRLF2, NEIL1, APIP, TMEM131L, GTPBP8, BCKDHB, PTPN4, MMACHC, BECN1, PLA2G6, PIK3IP1, ZNF710, TARBP2, PAN2, CYB561, ARHGEF28, COA3, UBL3,
TBCD, MTUS1, UQCC1, CEP70, BMPR1B, KBTBD4, DBT, MIS18A, GLB1L, IFITM2, AGFG1, PNPO, RARRES1, FAM193B, COPZ2, DDX18, NUDT15, QSER1, EML4, RSRC1, KCNC3, PRKD3, ABCB7, SIGIRR, XAF1,
TSPAN12, CD83, TMEM184C, NPY6RP, ZNF580, ARHGAP29, CDK2AP1, SIPA1, IFNGR2, FAM114A1, GPX1, ACADSB, GSTA3, KRT15, PUS7L, ACVR2A, KCNQ1, RMND5B, NABP2, RAB13, CLPB, SLC5A5, MTIF2, CSNK1A1, ARIH2,
VASH1, USP39, CCL4, SLC25A16, MAN2B1, POLR2D, ZC3H7A, SLC16A6, SAC3D1, ENO3, PCGF2, CDK6, PDSS2, NEK4, GADD45B, TBC1D8B, COPS7B, MARCKS, P3H4, PHF21A, SMAD3, GABRP, SCNN1G, PLA1A, PPM1F,
H6PD, ASB13, CD151, NECTIN3, EFNA5, ORC2, PBLD, PPFIBP2, CTAG2, RBFOX2, CACNA2D2, HOXC10, CCDC6, MID1, IFITM3, RWDD2B, TMEM231, CHKB, ZC2HC1C, DUSP22, ARHGEF10, EHF, CXADR, LSM12, TMEM45A,
NR2C2, MAP3K19, AIMP1, SLC35E3, SOCS5, F2R, DNAJC22, SREBF1, ELMO3, TASP1, MAP3K13, RTP4, KCTD3, LIN7C, SSR3, CRIM1, IL13RA1, ACOT9, BBIP1, SLC35A3, TMEM80, SLC66A1, PRAMEF11, SLC25A13, CNGB3,
PSME3, DEPP1, MTPAP, WNT16, F12, CSNK1G2, UBASH3A, CIAO3, NSMCE4A, AKIP1, HMG20A, SCO2, PMPCB, TFB1M, RPH3AL, PRM1, NNMT, CREBL2, INTS1, SIKE1, ZNF408, COMMD9, NGRN, CBFB, USP16,
H1-4, PARN, IL17RC, PRLR, CDK8, UTP3, BBX, ANKEF1, CBR4, PTPRK, INCENP, TTLL1, TNFRSF14, SINHCAF, DDB2, ZNRD2, COL11A1, DNAJC9, FGFR4, PLAAT3, FBXL4, HOXB9, TMCO6, TLR5, NBL1,
SPEG, PIAS2, NKX6-1, SLC34A1, SAP30, MPHOSPH10, PRR7, AMT, SH3TC1, SUOX, MMP11, FASTKD1, TAOK2, SPAG7, DNAL4, FPGS, KIF2C, ETNK2, TMEM209, HPS5, PRELID3B, GEMIN6, DNAJC12, UGCG, SATB1,
INTS11, ICA1, TXN2, RANBP17, TMEM14A, AGBL5, NFKB1, MUC4, RAP2C, GATD3, PLEKHA1, DDX6, REL, UBR7, FGA, CHCHD7, FSTL1, MRPL23, RMND1, NAXD, FBXL8, RPL32, RWDD3, TKFC, VCX2,
DDX50, H1-0, AMBRA1, GFOD3P, PFKM, COL6A3

Gene set: BRD-K73075421
